Organism: Homo sapiens
Source: Harmonizome dataset Carcinogenome Chemical Perturbation Carcinogenicity Signatures
Set type: small molecule perturbation
Association: gene-small molecule perturbation associations by differential expression of gene following small molecule perturbation
Measurement: gene expression by L1000 assay

Increased expression (25):
- UBQLN2 (ubiquilin 2)
- MYLK (myosin light chain kinase)
- GSTZ1 (glutathione S-transferase zeta 1)
- INPP4B (inositol polyphosphate-4-phosphatase type II B)
- ARL4C (ARF like GTPase 4C)
- ADO (2-aminoethanethiol dioxygenase)
- LOC122526780 (uncharacterized LOC122526780)
- GRWD1 (glutamate rich WD repeat containing 1)
- IKZF1 (IKAROS family zinc finger 1)
- LCN2 (lipocalin 2)
- TBPL1 (TATA-box binding protein like 1)
- CHN1 (chimerin 1)
- CD40 (CD40 molecule)
- DNMT3A (DNA methyltransferase 3 alpha)
- SNAP25 (synaptosome associated protein 25)
- SSBP2 (single stranded DNA binding protein 2)
- CYCS (cytochrome c, somatic)
- BRD4 (bromodomain containing 4)
- CDC45 (cell division cycle 45)
- PJA1 (praja ring finger ubiquitin ligase 1)
- TBP (TATA-box binding protein)
- KIFAP3 (kinesin associated protein 3)
- KLHL21 (kelch like family member 21)
- HIRIP3 (HIRA interacting protein 3)
- TLK2 (tousled like kinase 2)

Decreased expression (83):
VAT1 CNDP2 ADI1 TIMM9 ZNF586 CDC20 GOLT1B PCNA IARS2 TM9SF3 HSPB1 HLA-DMA HEATR1 DCK HMG20B CCNB1 HSPA8 ALDH1A1 OXA1L MAP1LC3C LRPAP1 TXNDC9 ANPEP NRIP1 ZNF667
GCM1 DUSP14 GPR39 CINP CCR9 ERBB2 MYO1D KCNJ13 BCO1 TCEANC2 ANKH PTGIS ZNF480 LOC128966601 ZNF135 ADORA3 KL UGGT1 IST1 VN1R1 ZNF587B KCNJ3 PRDX1 DNAJB6 CNTN5
NDUFAF5 ZNF675 RAB30 ZNF304 RNLS MAP3K7CL ZFHX3 HRH4 VSIG10 DGKE OSBPL10 AMIGO2 TAS2R4 NMBR PSG2 MCF2L2 ZNF253 TAS2R10 OR2B2 MYOC ZKSCAN8 BHMT ITGA10 SLITRK2 LRRC31
MAGEB4 CDH12 ZNF587 ZNF471 ENG LNPEP MBD5 OR2W1

Gene list: CRCGN008_HEPG2_24H:D08
2-ethyl-2-hexenal 19.8 um perturbation at 24 h in HEPG2 (Carcinogenome)
